Set: CPC012 SKB 24H-BRD-K08307026-10.0
Species: Homo sapiens
Database: Enrichr library LINCS L1000 Chem Pert
Set type: genes differentially expressed after treatment with a drug or compound
Resource: https://clue.io/

Up-regulated or higher (49):
- PAX4 (paired box 4)
- ERAL1 (Era like 12S mitochondrial rRNA chaperone 1)
- QTMAN (queuosine-tRNA mannosyltransferase)
- BBIP1 (BBSome interacting protein 1)
- GTF2H3 (general transcription factor IIH subunit 3)
- ARHGAP19 (Rho GTPase activating protein 19)
- ARHGAP22 (Rho GTPase activating protein 22)
- DCAF11 (DDB1 and CUL4 associated factor 11)
- EOLA1 (endothelium and lymphocyte associated ASCH domain 1)
- CCND2 (cyclin D2)
- PRDM2 (PR/SET domain 2)
- PLCE1 (phospholipase C epsilon 1)
- HNRNPA3 (heterogeneous nuclear ribonucleoprotein A3)
- ADI1 (acireductone dioxygenase 1)
- COX7C (cytochrome c oxidase subunit 7C)
- CDC14B (cell division cycle 14B)
- CEP85 (centrosomal protein 85)
- IFT74 (intraflagellar transport 74)
- WSB1 (WD repeat and SOCS box containing 1)
- RREB1 (ras responsive element binding protein 1)
- RPP38 (ribonuclease P/MRP subunit p38)
- APC2 (APC regulator of Wnt signaling pathway 2)
- PPP2R5D (protein phosphatase 2 regulatory subunit B'delta)
- PHKA1 (phosphorylase kinase regulatory subunit alpha 1)
- FLJ42627 (uncharacterized LOC645644)
- ITFG1 (integrin alpha FG-GAP repeat containing 1)
- CUL9 (cullin 9)
- ITCH (itchy E3 ubiquitin protein ligase)
- AKT1 (AKT serine/threonine kinase 1)
- EDDM3B (epididymal protein 3B)
- PPP1R14B (protein phosphatase 1 regulatory inhibitor subunit 14B)
- TWF2 (twinfilin actin binding protein 2)
- BCAP29 (B cell receptor associated protein 29)
- USP15 (ubiquitin specific peptidase 15)
- ATP6V0E1 (ATPase H+ transporting V0 subunit e1)
- PLCB3 (phospholipase C beta 3)
- ZNF589 (zinc finger protein 589)
- DDX19A (DEAD-box helicase 19A)
- NKAPD1 (NKAP domain containing 1)
- FAM149B1 (family with sequence similarity 149 member B1)
- GRN (granulin precursor)
- ASMTL (acetylserotonin O-methyltransferase like)
- GHR (growth hormone receptor)
- NQO2 (N-ribosyldihydronicotinamide:quinone dehydrogenase 2)
- SLC2A6 (solute carrier family 2 member 6)
- FAIM (Fas apoptotic inhibitory molecule)
- ENPP1 (ectonucleotide pyrophosphatase/phosphodiesterase 1)
- CYLD (CYLD lysine 63 deubiquitinase)
- KCNK7 (potassium two pore domain channel subfamily K member 7)

Down-regulated or lower (17):
ABCC6 ACBD3 APBA2 ATP2B2 BAD CAPNS1 DBP DHRS7 DMP1 DSP ELK4 EVA1B GFI1B IFNA2 LST1 SCP2 STK39
